LJP009 PC3 24H-HY-11007-10
Homo sapiens, Enrichr library LINCS L1000 Chem Pert

Set type: genes differentially expressed after treatment with a drug or compound
Resource: https://clue.io/

Up-regulated or higher (41):
PSPH, C4BPA, STK10, DNAJC12, IRS2, LAPTM5, GALNT7, SERPINA3, TXNIP, RGS1, TSPAN13, XIST, TESC, TFR2, PLIN2, RAB11FIP2, FXYD5, FTH1, AGR2, PIP, LPL, C5, LTF, EPCAM, CA1,
IGHD, CSNK1E, RGCC, MOXD1, SLC1A1, TRD, STEAP1, LXN, MFAP5, EIF5A, APOC1, HMOX1, SRGN, FN1, TBC1D9, CSTA

Down-regulated or lower (30):
MATN2, DDX3Y, TIPARP, ENPP2, LRRC17, IL1B, HLA-DQB1, STC2, CD9, H4C3, MXRA7, SFRP1, RPS4Y1, DPYSL2, LGR5, COL14A1, EIF1AY, KDM5D, CCL18, MBNL2, RGS5, ZBED2, PDLIM1, HCAR3, AQP3,
OSBPL1A, NR1H2, HLA-DQA1, CHAC1, ANK2
